CB-32-EI69_1uM
Homo sapiens, Harmonizome dataset NIBR DRUG-seq U2OS MoA Box Gene Expression Profiles

Dose=1uM, Clofarabine, DNA Polymerase Inhibitors;Ribonucleoside-Diphosphate Reductase Inhibitors targeting POLA1, RRM1 (Novartis, 119182)

Link: https://pubchem.ncbi.nlm.nih.gov/compound/119182
Set type: drug perturbation
Association: gene-drug perturbation associations by differential expression of gene following drug perturbation
Measurement: gene expression by RNA-seq

Increased expression (239):
CDPF1, LCE1C, GDF15, CRYAB, INSL4, TGM2, IL18, KRT34, UPP1, ESM1, BUD31, NECTIN4, TIMP1, FDXR, IL1A, CSRP1, HRNR, KISS1, VGF, C11orf24, KRTAP2-3, PHLDA3, KRT17, SDC1, GPX1,
ATP6V0B, LCE1E, SDC4, VAMP5, BEX2, SACK1H, GRAMD1B, IL11, LCE1B, TPST1, TM4SF1, LAPTM5, CST3, CIB1, EPHA2, CCL3, BCL2L1, PARD6G, HMOX2, NLRP3, PLK3, NDUFAF8, CLMB, CCN2, GLRX,
S100A2, PHLDA2, SUGCT, NR4A3, OSBP2, NPDC1, MT2A, ARG2, ETV4, BLCAP, CCND3, SPHK1, PTPRN, SMAGP, HRAS, MFGE8, KRT81, CTPS1, MT1E, FIBCD1, MPG, KIFC3, TTC9B, IER3, QTGAL,
FST, CIAO2B, AVPI1, PROCR, MRPS25, LGALS7B, USB1, HBEGF, SSR3, CMBL, STARD10, ENKD1, GPAA1, GPR3, FHL2, LPXN, CD44, SLC25A37, PITPNM1, NME1, ID3, FRMD8, SLC25A19, FAAP20, VAMP8,
LAMA1, NDRG1, NNMT, TGFA, ZNF593, PXDN, SMIM29, LAGE3, NADSYN1, SLC48A1, ISG15, PPY, CD82, S100A6, TRAF4, CHPF, GSDMD, DNLZ, PDLIM4, GIT1, MAFF, CLTB, ACTR1A, SERTAD1, MIMS2,
CKLF, MRPS34, MPRIP, MFAP5, ADGRG6, DGKA, HAGH, RPL37, PYY, PPDPF, SLC52A2, MZT2A, MUC2, CSF2, CYSTM1, RPS19BP1, RHOF, DRAXIN, LAMB3, FHOD1, ZNF682, MLF2, RAPGEF1, EXOSC4, ANKRD39,
FLYWCH1, PLAUR, IFI27L2, TSTD1, MDFI, MT1H, SYTL1, MMP3, ANKRD1, KRT18, GALE, PMM1, GLIPR1, SLC52A1, CDIP1, PIH1D1, GRHL3, CLDN1, NDUFA13, SCG5, MYEOV, TSKU, CD3D, NOP53, MRPL41,
TRPT1, PHPT1, RGS3, YBX3, TIMP2, PRAF2, PCSK1N, SCAF1, CEBPB, CSNK2B, PIDD1, C1orf122, SHC1, COX6B1, SHANK3, NINJ1, AREG, RFTN1, EBI3, TBC1D2, NFKBIE, CYFIP2, PPP3CA, SEMA7A, SEC61A1,
POLR2G, PGF, ETV5, CYGB, INKA2, KCNG1, IL24, ZMYND19, B3GAT3, TMEM134, UROD, NAA10, SEC14L2, NUDT1, PSTPIP2, TNFAIP1, MAP2K3, RFNG, FGF5, SYTL3, SP140, COL4A2, ACOT7, SAA2, RBM38,
MSX1, TRIB3, LSM10, FOSL1, PADI4, OTUD5, ZBED2, SERP1, WDR45, FAM174C, CACNA2D4, CES2, PLEKHF1, TPRN

Decreased expression (408):
DHRS2, TMSB4X, TPM1, BMP4, SCD, CLPTM1L, ANXA2, PIF1, CDKN3, GADD45B, BIRC5, HSPA1A, TMEM37, CCDC167, CDC20, MCM3, HNRNPA2B1, MAGED1, LOXL4, PSRC1, TMEM45A, MCM6, SVBP, ACTG1, YBX1,
HMGB2, KRT10, FZD2, CXCL14, GINS2, ANP32B, EDN2, MAB21L4, PTMA, YWHAQ, RPL13A, PDLIM1, HNRNPD, WNT11, CDCA8, CNN3, CITED2, APEX1, KIF20A, NFIB, SRSF3, DNAJC5, STMN1, SACK1D, JPT1,
HAPLN1, PCBP2, TUBB, RING1, HNRNPAB, HSP90AB1, MCM5, ILF2, HNRNPDL, NONO, HNRNPC, CENPF, LMCD1, TUBA1A, HNRNPU, ANP32E, LRRN1, MRPL48, NOP56, NAP1L1, TUBA1B, XPO1, TACC3, DDIT4, RHOA,
DLGAP5, KRT80, SDC2, C1orf198, MXD3, PGRMC1, SPARC, TIAM2, CBX3, HSD17B4, SRP9, ERG28, HSPB1, ARL6IP1, TELO2, HNRNPA1, SRSF7, PGK1, ARL4C, VIM, KPNA2, STX7, EEF1A1, RPL12, FSTL1,
CDCA3, HBP1, FDFT1, CDKN1B, KBTBD4, SLC35E2B, ELK4, SLC12A7, RPL5, CSDE1, SH3D19, RBM3, NREP, DBI, IMPA2, ARHGEF39, SOX4, TNNI3, RBFOX2, EBPL, CCNB2, CHMP1B, CCBE1, TMEM200C, WNT6,
RPL23, BEST1, CFDP1, KIF5B, TEF, KNOP1, PLCXD1, ANXA10, CIRBP, SMIM7, SUMO2, HUWE1, BAZ1B, ATRX, MRFAP1, CCDC12, ANAPC15, HNRNPK, KTN1, BNIP3L, ZXDB, COL8A1, CDC42, POTEF, SLBP,
TRA2B, SET, CAPZA1, RECK, VAPA, ARID1A, RBM5, FUNDC2, CHD4, RRM2, ANAPC11, CALM2, CARHSP1, MSH6, SPA17, AURKA, GTSE1, GAS6, MCM7, RABL3, RARRES2, USP21, PLK1, RPS16, GID8,
ARL3, GNB1, PITPNB, UBB, PTTG1, USP39, FBXO7, NPM1, WASHC5, RHOBTB3, PINK1, CPA4, APBB2, PCLAF, MPHOSPH9, CDCA2, YPEL1, SPACA6, TNS3, SRSF2, TMEM256, MED6, SMAD6, RAP2B, L1CAM,
CDKN2C, PDCL, SFPQ, ZSCAN21, DTYMK, FOXS1, HNRNPF, ID1, MORF4L1, DUT, TPX2, NCAPD2, UQCC2, ANP32A, NEK6, ITGAE, ISY1-RAB43, EPB41L3, NBEAL1, PRDX1, SRSF1, KPNA4, EDIL3, LIMS1, LMBR1,
KDM5A, CHERP, PTRHD1, LACTB, TPD52L1, USP22, NUP98, RBP1, ARHGEF40, NUP62, PPP4R1, RIMS3, TUBA1C, PTGES3, LGALSL, MFAP1, HNRNPA0, FXR1, DEPDC1, HNRNPA3, RAN, NDUFS2, ACKR3, NACA, AP1M2,
MAGEA12, VPS72, MLLT10, ZNF90, TCF7L2, SRSF5, KHDRBS1, HJURP, DAG1, PPIL1, CCDC85C, HEATR1, CUL3, PILRA, POLR3GL, PDIA6, MRGBP, ENAH, HNRNPR, EMC9, SERPINH1, PCBP1, CCNB1, TMSB15B, CBX2,
VMP1, RAD21, TPT1, RBMS3, DHFR, TAF7, SERBP1, RPS28, TTC1, KIFC1, ARLN, CALM1, CCT6A, RPS27A, MSMO1, MELK, PRICKLE1, MUSK, CAP1, USP1, PIANP, EWSR1, RPL6, PNMA1, PRIM1,
AKIP1, RNF115, BMS1, SERTAD4, CLDND1, NR1D1, CDCA4, SRSF4, GLRX5, PTCH1, MN1, QKI, TAF1D, SLC41A3, DNAJC15, POLR1A, BORA, HAUS8, IMMT, LAMA5, MAP3K4, MAGEF1, ERBIN, RRP15, CHRAC1,
NACA2, FAM171A1, DEK, SNRPG, YWHAE, MRPL33, INTS9, HYLS1, LDHB, NKTR, XRCC6, EID1, EHBP1, RIOX2, LMNB1, RPS10, ERH, TPI1, PBRM1, TIMP3, FAM229B, PKNOX1, LONP1, RPS8, CKAP2L,
LUC7L3, RPS20, RCOR3, FLOT1, E2F2, PLCE1, NUCKS1, BRD2, ARMC1, SND1, GSE1, ZKSCAN2, KPNB1, FEN1, UBE2E3, FTH1, ENSA, YWHAH, RPL27, ITFG2, IPO9, CCT5, TP53BP1, TPR, RPL32,
NCOR1, OLA1, BRD8, SUGP2, USP7, USP24, IRF2BP2, DHX9, BUB1B, QRICH1, PFDN1, MYH9, PRKDC, WEE1, PPIA, DIS3L, UBE4B, TRA2A, UBE2V2, ZBTB5, SMARCD1, MAGEH1, CKS2, CCT2, PHF3,
RNF187, ECSIT, PEX2, LPIN1, PRAME, CKAP5, PDXK, GLS2
